Rat liver 4 months vs 24 months GSE11097 aging:193
Rattus norvegicus, Enrichr library Aging Perturbations from GEO

Study: GSE11097
Set type: genes differentially expressed between older and younger samples
Resource: http://www.ncbi.nlm.nih.gov/geo/

Up-regulated or higher (328):
Aadac, Abca8a, Acly, Acox2, Acsl5, Actb, Actg1, Adh1c, Agxt, Agxt2, Ak2, Ak4, Alb, Alcam, Aldh1l2, Aldh2, Aldob, Ambp, Angptl3, Apcs, Apoa4, Apoc3, Apon, Aqp9, Arf1,
Arf4, As3mt, Asgr1, Asgr2, Atp5mf, Atp5mg, Atp5mk, Atp6v0c, Auh, B2m, Baat, Bst2, Btg1, C1s, C3, C4a, C4bpa, C4bpb, C5, C8a, C8b, C8g, C9, Ca3, Calm1,
Calm2, Ccl9, Cd36, Cd74, Cd81, Cdh1, Cdk2ap2, Cfb, Cfi, Chdh, Clec4f, Cmpk1, Comt, Cops9, Cox7b, Cox7c, Cp, Cpb2, Crip2, Csad, Ctsb, Ctsc, Cxcl1, Cxcl11, Cxcl12,
Cyp17a1, Cyp2c7, Cyp51, Cyp8b1, Dbi, Dera, Dgat2, Dnase2b, Dpys, Dsc2, Dsg2, Echdc1, Eci3, Eef1b2, Eef2, Eif3h, Elob, Eno1, Eprs1, Errfi1, Esd, Etfb, F10, F12, F2,
F5, F9, Fabp1, Fads1, Fads2, Fasn, Fbp1, Fdps, Fga, Fgb, Fgg, Fgl1, Fkbp1a, Fn1, G0s2, Gapdh, Gas2, Gbe1, Gc, Ghr, Gpd1, Gpx1, Gstz1, H2az1, H3f3b,
Hamp, Hao1, Hebp1, Herpud1, Hes6, Hgfac, Hmgn1, Hpx, Hsd11b1, Hsd17b12, Hsd17b13, Hsd17b2, Hsd17b6, Hspa8, Icam1, Id2, Idh1, Ifi27, Ifi27l2a, Ifitm3, Igf1, Igg-2a, Inhbe, Insig1, Itih1,
Itih2, Itih4, Iyd, Kdelr2, Khk, Klkb1, Kng1, Kng2, Krt18, Laptm4a, Lbp, Lcat, Ldha, LOC100363606, LOC100365899, Micos13, Albfm1, LOC683399, LOC686380, Arln, Ltc4s, Lyve1, Man1a1, Mat1a,
Mbl1, Mdh1, Mettl9, Mgat4b, Mid1ip1, Morf4l2, Mrpl41, Mst1, Mt2, Mtmr7, Myl12b, Myl6, Myo7b, Naca, Ndufa1, Ndufa2, Ndufb4, Ndufs5, Ndufv2, Nfe2l2, Nipsnap3b, Nnt, Npc2, Nqo1, Nsdhl,
Orm1, Ostc, Otc, P4hb, Nupr1, Pabpc1, Parp9, Pcbd1, Pccb, Pcsk9, Pdhb, Pdia4, Pemt, Pigr, Pik3c3, Pklr, Plbd1, Plg, Polr2l, Ppia, Ppp1r3b, Prdx4, Prxl2b, Psmb10, Psmb8,
Psmb9, Psme1, Psme2, Pygl, Pzp2, Rarres2, Rbp1, Rcl1, Stra6l, Urah, Inhca, C13h1orf115, Vxn, RGD1564318, Rnase4, Rpl10, Rpl12, Rpl18, Rpl19, Rpl22, Rpl23, Rpl23a, Rpl29, Rpl35, Rpl36a,
Rpl36al1, Rpl37, Rpl38, Rpl5, Rpl6, Rpl7a, Rpn1, Rps15, Rps17, Rps20, Rps26, Rps27a, Rps6, Rps7, Rsrp1, RT1-A3, RT1-S3, Rtp4, Saa4, Scd, Scp2, Sdc2, Sdc4, Sec61b, Sec61g,
Serf2, Serpina10, Serpina11, Serpina3m, Serpina3n, Serpina4, Serpina7, Serpind1, Serpinf2, Serping1, Skp1, Slc13a5, Slc25a5, Slc27a5, Slc2a2, Slc37a4, Slc38a4, Smim14, Snx3, Sod1, Spcs1, Spcs3, SPINK3, Spp2, Srebf1,
St6gal1, Stat3, Sub1, Sult1a1, Sult2a6, Sv2b, Tbca, Tecr, Tf, Thrsp, Tm4sf4, Tmem176a, Tmem176b, Tmsb4x, Tpd52l1, Tram1, Tsc22d1, Tst, Unc5cl, Uox, Upb1, Uqcrq, Vamp7, Vkorc1, Vtn,
Wfdc2, Xdh, Ybx1, Yipf5

Down-regulated or lower (271):
Stard13, H19, Cyp4a3, Aco2, Fth1, Got1, Cyp2d3, Pros1, Nr1i3, Pgk1, Ces1d, Rup2, Ttr, Ndrg2, Ada, Lum, Igfbp2, Acot12, Cyp27a1, Cyp2d2, Gstt3, Cpt2, Afm, Stac3, Hao2,
LOC259245, Slc22a1, Txnip, Cela1, Acta1, Acadsb, LOC680367, Gpt, Atp2a1, Hsd17b10, Sult1e1, Obp3, Nrbf2, Dcaf11, Rab30, Cyp2j4, Ei24, Pnrc1, Ethe1, Serpina3c, Mbl2, Adtrp, Pdk4, Cyb5a, Ptp4a1,
HBA1, Ciapin1, Atp5pb, Inmt, Cyp3a23-3a1, Cyp3a18, Cat, Phyh, Enpp3, Eef1a1, Mgst1, Agmat, Enpp2, Hspb1, Abcb4, Col3a1, Prodh1, Dhrs7, Hal, Gsta5, Gnmt, Gulo, Pfkm, Mup4l1, Hsd3b7,
Bhmt, Mpc1, LOC100912446, Acadm, Akr7a2, Creb3l3, mt-Nd3, Dhtkd1, Atl2, Lactb2, Fabp7, Atp1b1, Ahsg, mt-Nd2, Gnpnat1, Eno3, Retsat, Serpina3l, Pink1, Fmo1, Alas1, Gsn, Cd59b, Ptma, Igfbp1,
Cd63, Cyp4f4, Cyp2d1, Gch1, Hspb6, Slc25a15, Prdx1, UGT2B17, Cd302, Fbxo3, mt-Cytb, Tnni2, Atp5f1b, Cyp2c6, Ces1c, Psma1, Krt4, Glul, Rnf125, Abcb11, Lox, Cyp2c11, Acaa1b, Decr2, Amy1,
Cyp2b2, Slc10a1, Tmem205, Rdh16, Myl3, Tnnc2, Sult1b1, Mug1, Slco1b2, Ddx5, Aldh1a1, Oat, Cyp4f1, Gstp3, Rup2l1, Fermt2, Kynu, Acot4, Cth, Ftl1, Abcc2, Actc1, Myoz1, Lect2, Casq1,
Dcn, Rps29, A1cf, Ugt2b15, Ephx2, Srsf5, Hsd17b11, Agmo, Rps2-ps42, Apoh, Pgrmc1, Adss1, Ugt2b1, Ces1f, Rbp4, Lonp2, Acox1, LOC100912222, Insig2, Cyp1a2, Nr0b2, Crot, Sln, Sds, Cyp3a2,
Pank1, Ech1, Amacr, Cyp2e1, Lipa, Gjb1, Ahcy, Slc25a4, Pah, Cps1, Hsd3b5, LOC100361467, Timm10, Tpm1, Hgd, Gstm7, Crym, Papss2, Tcn2, Aass, Ugt1a7c, Cyp4a1, Slpi, Cyp2c13, Gabarapl1,
Ctsl, Tat, Apoa1, Ddt, Gstm2, Hbb-b1, Akr7a3, LOC100912727, Pon3, Tsku, Ttn, Ubc, Gsta3, Cryab, Aldoa, Chchd10, Idh2, Fhl1, mt-Co2, Hsdl2, Lrrc58, Tmt1a, Abhd14b, Cd14, Glud1,
Osgin1, Dbt, Ass1, Apoa2, Hprt1, Angptl4, Clpx, Dcxr, Hacl1, Ivd, Por, Ppif, Akr1c1, Apoc1, Cst3, Hadhb, Cyp3a9, Tpt1, Eci2, Gls2, G6pc1, Pck1, Prdx5, Akr1c14, Ang,
Pomp, Gramd1c, Cyp7a1, Asl, Ftcd, Mt4, Thumpd1, Cyp2a2, Hpd, Fdx1, Cyp2b3, Cers2, Gstm1, Xbp1, Rarres1, Serpina1, Aldh1l1, Marchf6, Eif4ebp3, SLCO1A2, Myl1
